Organism: Homo sapiens
Source: Harmonizome dataset NIBR DRUG-seq U2OS MoA Box Gene Expression Profiles
Set type: drug perturbation
Association: gene-drug perturbation associations by differential expression of gene following drug perturbation
Measurement: gene expression by RNA-seq

Increased expression (57):
RPL34, FAU, ATP5MF, NDUFAF8, UBL5, NNMT, TMSB10, RPLP2, RPL31, RPS27, RPL38, RPS18, PSMB6, UQCRQ, ATP5F1E, COX6A1, SF3B6, NDUFA9, RNF181, RPS7, ROMO1, TFDP1, PSMB1, RPL12, NDUFB9,
NBEAL1, RPL37, NDUFS5, RPS15A, COX6B1, RPLP1, DDTL, RPS14, MRPL40, C5orf46, UQCR11, RPS23, HINT1, UQCR10, UBA52, COX5B, RPL35A, RPLP0, TALDO1, COX7A2, MT1E, RPS29, UQCRH, RPL19, NDUFB10,
C11orf24, S100A2, RPL13A, RPL7A, RPS17, CRYAB, SLC25A3

Decreased expression (8):
NFKBIA, DTX2, PHGDH, AP1G2, PKM, DNAJC5, TLN1, SLTM

Set: AC-58-RM63_0.01uM
Dose=0.01uM, Sibenadet, Dopamine D2 Agonists;Dual acting dopamine D2 / beta-2 adrenoceptor agonist;beta2-Adrenoceptor Agonists targeting ADRB2, DRD2 (Novartis, 183812)
Link: https://pubchem.ncbi.nlm.nih.gov/compound/183812
